Gene list: Fabp5 Cell-Intrinsic Checkpoint Suppressive GSE126245 1
Species: Mus musculus
Database: Enrichr library RNAseq Automatic GEO Signatures Mouse
Study: GSE126245
Set type: genes differentially expressed between conditions of a GEO RNA-seq study

Up-regulated or higher (250):
Eeig2, Stra6, Podnl1, Tpcn1, Arhgap19, Atp1a1, Plau, Gimap7, Trim16, AI987944, Inava, Slc9b2, Bmyc, Sec24d, Galm, Mxd3, Spp1, Cdkn2d, Olr1, Slc43a2, Fbln2, H2-DMa, Plxnb2, H2-DMb2, Acsl3,
Itgb7, Rilpl2, Il2rb, Gimap3, Tubb6, Chst2, Anxa5, Mylip, Lig1, Utp14b, Rab37, Tacc2, Stard4, Dpysl2, Timp2, Sapcd2, Gm2a, Unc93b1, Fgr, Plxdc2, Hnrnpll, Obp2a, Scarb1, Prdx5, Tnfsf14,
Gpr25, Cib2, Cpm, Dhcr7, Me2, Nrarp, Bub1b, Tm7sf2, Ncaph, Zbtb32, Gfi1, Cd101, Srebf1, Nusap1, Tmsb4x, Dhrs3, Tspan14, Tmem273, Ephx1, Plk1, Cd9, Fam110a, Ripk3, Sap30, Wtip,
Vsir, Slc31a1, Cyth4, Cdc20, Ubash3b, Rnf26, mt-Atp8, Mvd, Tespa1, Sorcs2, Gpr68, Dsp, Hrh3, Ska3, Rdh11, Cdca5, Fam117a, Cotl1, Pard6g, Osgin1, Abcg1, Tacc3, H2-Eb2, Hexb, Rap1gap2,
Ube2f, Golm1, Ckb, Klhl6, Pde2a, Papln, Susd3, Nt5dc2, Cd38, Nrip1, Birc5, Dixdc1, Hmmr, Lbr, Cgnl1, Acp5, D630039A03Rik, Incenp, Slco4a1, Nfatc1, Sc5d, Nrp1, Rbm38, P2rx7, Insig1,
Slc29a1, Gimap6, Rgs3, Hmgcs1, Hivep3, Pgp, Cxcr3, Ptp4a3, Gucy1b1, Sh2d3c, Hic1, Ca5b, Selenop, Lamc3, Cdca3, Ccnf, Nsdhl, RP23-220F20.2, Camkk1, Adss1, Rorc, Kcnn4, Camk2n1, Sdhaf1, Fads2,
Hyls1, Ankrd37, Ccng2, Cmklr1, Abca1, Scd1, Izumo1r, Trim59, Fdps, Sema4d, Sesn1, Cyp51, Gimap5, Myrip, Acat2, Cenpa, Agfg2, Pld4, Lss, Themis, Prmt2ip, Pimreg, Ccnb2, Kcnf1, Ramp1,
Itm2a, Art2b, Dbi, Pdcd1, Trpc4ap, Muc13, Glrx, Lpcat3, Krt83, Vdr, C1qtnf6, Enpep, P4ha1, Pmvk, Pxmp4, Gcat, Elovl6, Idh1, Esco2, Txk, Srgap3, Crip1, Gpr183, Ppp2r5c, Kif2c,
Cep55, Golph3, Nt5e, Gimap4, Ptpn6, Msmo1, Fmnl3, Stab1, Arhgap15, Rgs16, Tmc6, mt-Co3, Cd52, Spred2, Atp1a2, Cttn, St8sia6, Spry1, Kif22, Dck, Tsku, Kif20a, Scd2, Tmem176a, Spn,
Mapre2, Tbc1d4, Tppp, Ccna2, Lair1, Ppdpf, Mmd, Aurkb, Fdft1, Hmgcr, Cdc25b, Extl3, Spc25, Helb, Sqle, Idi1, Cxcr5, Tigit, Ap3s1, Adam10, Myo1e, Rgs8, Ctsb, mt-Atp6, Aurka

Down-regulated or lower (250):
Rnf213 Oas3 Plaur Mov10 BC094916 Lgals3bp Ccn3 Atf5 Papss2 Slfn3 Mpeg1 Parp11 Shisa5 Cd69 1600014C10Rik H2-T24 Niban3 Cmtr1 Hsf2 Gm6548 Jaml Trim12a Sel1l Oasl2 Ddx60
Xpot Atp10a Ms4a4c Dgat2 Aqp9 Cd74 Trim30d Slfn1 Oas1a Gadd45b Eif2ak2 N4bp1 Isg20 Znfx1 Zfta Sp100 Ifit2 Sco1 Daxx Man1a Itk Zbtb18 Stat2 Tapbp Tent5a
Il12rb2 Slc25a22 Ifi213 Cmpk2 Ogfr Tbc1d30 Prlr Uap1 Zbp1 Ly6c2 Gpt2 Trim26 Rtp4 Tnfrsf18 Chac1 Pkib Dll1 Nfkb2 Ifit3 Ccnd2 Dennd5a Ifi204 Mex3a Ifi206 Etv6
Parp10 Ifi209 Loxl4 Nars1 Cubn Ube2l6 Oasl1 Ly75 Rsad2 Ncoa7 Camk4 Psd Agrn Slc23a2 Slc2a6 Wnt10b Slc7a5 Ascc3 Tmem140 Crem Ifi44 Stat1 Nmi AW011738 Fscn1
Bcl2l1 Irgc Gbp4 Asns Herc6 Lad1 Cd83 Slc6a9 Uba7 Cd200 Mthfd2 Zcchc2 Serpina3f Zfp281 Inhba Cth Tor1aip2 Parp12 Slc1a4 Ifih1 Tm9sf4 Trib1 Gbp9 Oas2 Gbp5
Usp25 Ap1m2 Plekha1 Gm43302 Fsd1l Slfn8 Dusp1 Relb Dhx58 Clic4 Plagl2 Slc7a1 Slc7a3 Mndal Arid5a Gad1 Rigi Tor3a Irf7 Isg15 Slc3a2 Trim21 Pml Nr4a3 Niban1 Aff1
Trim12c Cdc42bpb Usp27x Casz1 H2-T23 Trib3 Mfhas1 Parp14 Ifi35 Mxd1 Samd9l Tnfsf8 Mthfr Fndc3a Rnf114 Irs2 Zup1 B4galt5 Malt1 Kif1b Yars1 Trim30c Tmtc2 Slfn5 Jarid2
Gbp10 Hap1 Scin Sdc3 C9orf72 Tdrd7 Gbp8 Mx1 Xaf1 Shfl Setdb2 Phf11c Gbp6 S1pr3 Tnfrsf11a Gramd2b Gbp7 Tagap Pakap Gm8113 Oas1b Klf6 Gpr65 Ifi211 Eprs1
Nos2 Aebp2 Trafd1 Trim35 Hspa9 Adar Ifit3b Ifi203 Rhbdd1 Trim30a Ifit1 Dennd4a Ptger4 Trim25 Lars1 Epsti1 Arc Ifi208 Rxra Rel Sesn2 Cd86 Csrnp1 Bst2 Rasgrp3
Aars1 Napb Runx3 Wdr59 Il1rl2 Mx2 Nfkbie Helz2 Pcgf5 Il9 Zfp619 Lmna Irf9 Pim2 Trim56 Fnbp1l Hsh2d Eif4ebp1 Tlr7 Mreg Kif3b Atf3 Trim34a Usp18
